FZD7
Homo sapiens, Harmonizome dataset CM4AI KOLF21J CRISPRi Gene Perturbation Atlas

frizzled class receptor 7. Members of the 'frizzled' gene family encode 7-transmembrane domain proteins that are receptors for Wnt signaling proteins. The FZD7 protein contains an N-terminal signal sequence, 10 cysteine residues typical of the cysteine-rich extracellular domain of Fz family members, 7 putative transmembrane domains, and an intracellular C-terminal tail with a PDZ domain-binding motif. FZD7 gene expression may downregulate APC function and enhance beta-catenin-mediated signals in poorly differentiated human esophageal carcinomas. [provided by RefSeq, Jul 2008] (NCBI Entrez Gene Database, 8324)

Set type: gene perturbation
Association: gene-gene perturbation associations by differential expression of gene A following perturbation of gene B
Measurement: gene expression by RNA-seq

Increased expression (178):
ANGPTL3, MYOM2, GPR25, ASB17, EPHX4, PAX2, DSG3, CDKN2B, CCL5, OSR2, SLC25A41, NRAP, AFM, RRAD, NCF1, IGFL2, ADGRE1, MYOM3, NRROS, ASCL3, IRX4, ANKRD30A, SPDEF, GPT, CYP17A1,
METTL21C, BTBD16, IL23R, FAM9C, SP6, MRC1, MYO1G, NEUROG3, SPP2, ARSI, PI16, TNFRSF13B, ASB5, RSPH4A, SLC2A2, CSN1S1, HTRA4, SIM1, GPX5, MT3, MPIG6B, SEPTIN12, SERTM2, H3C14, H3-7,
CTXND1, H2BK1, EXOC1L, C10orf53, TSPAN1, HLX, OVGP1, CYP26C1, IZUMO4, ZNF436, PCDHB12, VIT, TNFRSF19, MAG, TFEC, GJD2, TSPO2, SYT15, GATA4, HTR3C, C15orf62, FAM90A11, TEKT2, CST1, ZNF541,
SLC36A3, MRLN, MR1, SOWAHA, EPYC, SMIM22, KCNC2, CRHBP, TPSB2, NR5A1, GPR12, EHF, DRD5, TEKT1, FIBIN, PAGE4, CPA2, HKDC1, TFAP2A, FBXO40, C20orf144, FSHR, C8G, CDH17, GPR62,
IDI2, POU3F3, NPAS4, GCM1, PIK3R6, ABCD2, GRAP2, PDK4, SYTL4, IL10RA, PSMA8, TEX38, TGM3, PF4V1, CCDC70, PCDHAC2, PXT1, PLCD4, PAGE2B, CD27, CFI, HMGB4, GDI2, RBBP8NL, OR13G1,
FAM47E, NES, NDUFA11, BRMS1, PWWP3B, CEMIP, TMEM259, ATP5PO, NPIPB12, RBAK, MTX2, ZNF584, ABCC3, KIN, KLLN, SNF8, ACKR3, F2, ANO3, ARMH1, DDX17, CEP126, ACKR2, PTGDR, KIF13B,
LEMD3, RNF17, PRPF8, RNF128, EPS8, TIGD4, SPTLC1, H2AC8, PNPLA1, H3C11, SNAI3, AMPH, OSER1, SCN3B, TXNRD2, DHX8, HDHD3, KMT5A, MAP3K10, ZNF576, POLR2I, NRL, CTDSPL2, DCP2, COQ3,
ATG7, PDE4DIP, SUPT7L

Decreased expression (82):
- SPMAP2L (sperm microtubule associated protein 2 like)
- GLUD2 (glutamate dehydrogenase 2)
- PCDHB9 (protocadherin beta 9)
- GRIA2 (glutamate ionotropic receptor AMPA type subunit 2)
- LOC124906892 (uncharacterized LOC124906892)
- ASGR2 (asialoglycoprotein receptor 2)
- RAMP3 (receptor activity modifying protein 3)
- LHX6 (LIM homeobox 6)
- FXYD2 (FXYD domain containing ion transport regulator 2)
- SHE (Src homology 2 domain containing E)
- UBIAD1 (UbiA prenyltransferase domain containing 1)
- COL20A1 (collagen type XX alpha 1 chain)
- GJA4 (gap junction protein alpha 4)
- ERAS (ES cell expressed Ras)
- SPMIP3 (sperm microtubule inner protein 3)
- SPACDR (sperm acrosome developmental regulator)
- GPRASP3 (G protein-coupled receptor associated sorting protein family member 3)
- LORICRIN (loricrin cornified envelope precursor protein)
- DOK7 (docking protein 7)
- TRPA1 (transient receptor potential cation channel subfamily A member 1)
- LTF (lactotransferrin)
- ASIC3 (acid sensing ion channel subunit 3)
- ZIC4 (Zic family zinc finger 4)
- KLHL31 (kelch like family member 31)
- DTD2 (D-aminoacyl-tRNA deacylase 2)
- IL12A (interleukin 12A)
- HSF5 (heat shock transcription factor 5)
- LRRK2 (leucine rich repeat kinase 2)
- ADAM2 (ADAM metallopeptidase domain 2)
- MESP1 (mesoderm posterior bHLH transcription factor 1)
- WFDC8 (WAP four-disulfide core domain 8)
- AQP3 (aquaporin 3 (Gill blood group))
- SLC38A8 (solute carrier family 38 member 8)
- PHOX2A (paired like homeobox 2A)
- NYX (nyctalopin)
- LRRN4 (leucine rich repeat neuronal 4)
- ATP6V1G2 (ATPase H+ transporting V1 subunit G2)
- SPDYE16 (speedy/RINGO cell cycle regulator family member E16)
- EPCAM (epithelial cell adhesion molecule)
- TMEM213 (transmembrane protein 213)
- PADI3 (peptidyl arginine deiminase 3)
- URI1 (URI1 prefoldin like chaperone)
- RXFP1 (relaxin family peptide receptor 1)
- FZD7 (frizzled class receptor 7)
- DIRAS1 (DIRAS family GTPase 1)
- GIGYF1 (GRB10 interacting GYF protein 1)
- MRPL4 (mitochondrial ribosomal protein L4)
- ZNF618 (zinc finger protein 618)
- TCIRG1 (T cell immune regulator 1, ATPase H+ transporting V0 subunit a3)
- MAFG (MAF bZIP transcription factor G)
- ITM2C (integral membrane protein 2C)
- ZCCHC18 (zinc finger CCHC-type containing 18)
- PIAS4 (protein inhibitor of activated STAT 4)
- SSR2 (signal sequence receptor subunit 2)
- ATG16L1 (autophagy related 16 like 1)
- COL28A1 (collagen type XXVIII alpha 1 chain)
- WRNIP1 (WRN helicase interacting protein 1)
- ABCF2 (ATP binding cassette subfamily F member 2)
- CNTNAP2 (contactin associated protein 2)
- ASCC3 (activating signal cointegrator 1 complex subunit 3)
- MRPL42 (mitochondrial ribosomal protein L42)
- SYNPO (synaptopodin)
- ENTPD6 (ectonucleoside triphosphate diphosphohydrolase 6)
- LRRC69 (leucine rich repeat containing 69)
- DCAF4 (DDB1 and CUL4 associated factor 4)
- CDCA5 (cell division cycle associated 5)
- CPD (carboxypeptidase D)
- KCTD14 (potassium channel tetramerization domain containing 14)
- FIP1L1 (factor interacting with PAPOLA and CPSF1)
- C9orf43 (chromosome 9 open reading frame 43)
- LAMTOR4 (late endosomal/lysosomal adaptor, MAPK and MTOR activator 4)
- ASPN (asporin)
- PCDHB16 (protocadherin beta 16)
- COX11 (cytochrome c oxidase copper chaperone COX11)
- SEC24B (SEC24 homolog B, COPII component)
- UVRAG (UV radiation resistance associated)
- FARS2 (phenylalanyl-tRNA synthetase 2, mitochondrial)
- RRP36 (ribosomal RNA processing 36)
- NUDT16L1 (nudix hydrolase 16 like 1)
- YTHDC1 (YTH N6-methyladenosine RNA binding protein C1)
- MOB1A (MOB kinase activator 1A)
- HASPIN (histone H3 associated protein kinase)
